Huntington's disease DOID-12858 mouse GSE9038 sample 718
Mus musculus, Enrichr library Disease Perturbations from GEO

Study: GSE9038
Set type: genes differentially expressed in disease samples or models against controls
Resource: http://www.ncbi.nlm.nih.gov/geo/

Up-regulated or higher (229):
Agt, St6galnac5, Ift172, Ptpn22, Epop, Kantr, GM19651, Fam107a, AV099323, S100a1, Fam193b, Lrtm2, Rps4l, Ttyh2, Pard6g, C1qc, Ormdl1, Slc2a13, Rpl15, Slc8a3, Sult1a1, Gm9958, Cbs, Wdr90, Ifit2,
Mpp4, E430010N07Rik, Gm3373, Ehmt1, Nup107, Krt32, Scn4b, Nrn1, Ralyl, Elmo1, Ecel1, Col5a1, 4930579G24Rik, 3930401B19Rik, Defa24, C1qb, Chmp6, Ddx20, Klf15, Gm15085, Golt1b, Cacng3, Gm10482, 1700010B09Rik, BB086117,
Syt5, Cd83, Mbd6, 1700030K09Rik, Tprn, Rarb, LOC100505027, 1200016E24RIK, Pycr2, Plxnb2, Tmem59l, Plscr3, Polr1c, Dgkb, 1110006E14RIK, 5730507C01Rik, Celf5, Nme5, Abhd1, Spata7, Rpl31, BC052040, AI448984, Pappa, LOC100504128,
Fam124a, Nwd1, 4833441D16Rik, Vma22, Aldh1a1, Kbtbd4, Dkk3, Itih3, Klhl42, Tipin, Poli, Fam177a, Slc13a4, Pdia4, Rgs16, Ubc, Gm10409, Cep19, Kctd6, Srp54a, Zfp626, Dap, Dars2, Ldoc1, BC030308,
Gm5643, Hpn, Tgfb1i1, Nt5dc3, Irx3, Ltbp2, Srgap2, Ptgds, Uty, Snapc1, 3100003M19Rik, 9130022E09, Lsm11, Gli1, F8a, Prcc, Coch, Bmp6, Xaf1, 2600001M11Rik, Adamts10, Lsm12, Trank1, Bpifb1, Fam174b,
Mgat4b, Hyou1, B230217C12Rik, Pex6, Med18, Gpr22, 5330409N07Rik, Psg28, Gm6030, Camk1g, Sec23ip, Pde1b, Hsp90b1, Tspyl5, C1qa, AI594671, Skp1, Tdo2, B230214O09Rik, Gm15577, Gdpd3, C76872, 8030445P17Rik, Mapk4, Ptprn,
Macroh2a2, Als2, Smug1, Slc47a1, Shc3, Grm4, Mettl25, 4931432E15Rik, Slc2a4rg-ps, Ift74, LOC100047957, Sox8, Dcpp2, Pnpla7, Cap1, Gm11266, Gm15527, Defa4, Rsl1, Pgpep1, Synpo, Rprml, Prss22, Dao, 2010315B03Rik,
Nelfcd, Cisd3, Il22, 1200015M12Rik, 4930597L12Rik, Igfbp6, Ovgp1, Serinc2, Spen, Zfp960, Gm8350, Cyb561d2, Map2, Zdbf2, Vmn2r29, Slc30a6, Kcnn2, C030007I01Rik, Tedc2, 1810013A23Rik, Pcsk2, Xist, Gm1976, Gm2897, Fhip2b,
Smim3, AI449212, Gprc5b, Glul, Prodh, Dolpp1, Tmem135, Unc13a, Pced1b, Tshz3, 2310007O11Rik, Mrpl10, Bhlhe40, Rimbp2, Fstl5, Perp, Atg4a, Rgs8, Gm20081, A930035E12RIK, Zfp866, Cdc37l1, Zbtb40, Zbtb16, Aga,
E430024C06RIK, Aldh1a2, Dync1li1, Igfbp5

Down-regulated or lower (370):
1500004A13Rik, 2310058N22Rik, 2310076G05Rik, 2610005L07Rik, 4632427E13Rik, 5330428N10Rik, 6430709C05Rik, 9230108I15Rik, 9630021D06RIK, A2m, A930004J17Rik, Aard, Abca7, Adamtsl4, Adrb2, Agmo, Ago2, Agpat1, AI314604, AI314760, AI835735, Ak5, Alas2, Amacr, Amer2,
Amy1, Anxa11, Ap2a1, Apba3, Astn2, Atraid, Atxn1, B130040O20Rik, B230354K17Rik, B3gnt9, BB319198, BC005561, BC022960, Btbd6, Btg2, C77673, C78760, Ca8, Ca9, Cacng4, Carf, Carns1, Casp8ap2, Cav1, Cbr3,
Ccdc117, Ccdc85b, Ccne2, Ccpg1, Cd34, Cdh11, Cdk18, Cdkn1c, Cep290, Chd5, Chst10, Cldn11, Cldn5, Clec3b, Clk1, Cnnm1, Cntnap1, Col19a1, Col9a2, Commd1, Comp, Coq10b, Cpeb1, Cpne5, Cpox,
Crtam, Csrp2, Cuta, Cwc22, Cxcr4, Cygb, Cyp2d22, Cyp4f16, Cyp51, D15Ertd509e, D530037H12Rik, Ddah2, Ddb2, Ddx3y, Dgkq, Dhcr7, Dap3, Dnajc24, Dohh, Dusp1, Dusp4, Dusp5, E230008J23Rik, Eif2s3y, Elovl1,
Elovl7, Emcn, Nbl1, Erdr1x, Ethe1, Fah, Fam241a, Fam43a, Fcho1, Fgf1, Fhod3, Flnb, Flvcr1, Flywch2, Fntb, Fos, Foxj1, Frmd6, Ftx, Fxyd6, Galc, Galnt15, Galnt2, Gas5, Gjb1,
Gkn3, Gm10336, Gm13205, Gm14326, Gm14399, Gm14419, Gm14434, Gm3579, Gm5083, Gm6277, Gm6756, Gm8096, Gnb4, Golga7b, Gpr176, Gprin3, Grik5, Gstt1, Gucy1a1, H2-L, Hcn2, Hdac8, Hebp1, Hk2, Hmcn1,
Hspa1a, Hspa2, Hyi, Id1, Idh1, Idi1, Ier2, Il20rb, Il33, Ing2, Rif1, Ints1, Ints6l, Irak1bp1, Irf2, Irs2, Irx2, Junb, Kcnc2, Kcng4, Kcnj12, Kcnj16, Kcnk3, Kcnk9, Kdm5d,
Klk6, L2hgdh, Lamp5, Lhfpl3, Lipa, Lmo2, Lmo4, LOC100503146, LOC100503186, LOC100505161, Lrp6, Lrrc4b, Lypd6b, Mad2l1, Malsu1, Mamdc2, Man1b1, Map2k6, Marveld2, Matn2, Maz, Mbd2, Mcam, Mdga2, Med12,
Med20, Mef2c, Minar2, Mir100hg, Mir124-2hg, Mkrn3, Morn2, Mpp2, Mpped2, Mrps27, Msh6, Mthfd1l, Mtss2, Mvd, Mxra8, Mybpc3, Naa16, Naf1, Napepld, Neb, Nell2, Nexn, Nkain2, Noa1, Notch3,
Nprl3, Nr4a1, Nr4a2, Nrgn, Nudt19, Nup35, Nup93, Ogfod2, Olfm2, Optn, Mia, P2ry1, P3h4, Padi2, Palm, Pam, Pamr1, Parp12, Pcdhb3, Pdlim2, Per1, Phgdh, Phtf1, Pianp, Plaat3,
Pltp, Plvap, Ccn3, Pmepa1, Pnp2, Ppic, Ppip5k2, Ppm1d, Ppp1r14c, Ppp1r1b, Pradc1, Prdm15, Prkar2b, Proca1, Prr18, Pth1r, Rad52, Raph1, Rasd2, Rbbp9, Rbm19, Rbm3, Rbm43, Rex1bd, Rftn1,
Rida, Rnf130, Rnu7, Rpia, Rps6, S100a6, Cabp1, Sbf1, Sbsn, Scaf1, Secisbp2l, Serpinb1a, Sez6, Slc14a1, Slc40a1, Slc4a2, Slc6a7, Slc75a1, Slco1a4, Slit3, Sln, Smim48, Smpx, Snhg12, Snhg14,
Snord47, Xdh, Sox18, Spin2c, Spr, Spry3, Src, Srd5a1, Srrm4os, Ssbp4, Sst, Stum, Stx1a, Stx3, Stx4a, STXBP3A, Syce2, Sycp1, Syde1, Syndig1l, Sytl2, Tagap1, Tcp11l2, Tesk1, Tesk2,
Them6, Tiparp, Tle2, Tmem123, Tmem14c, Tmem179, Tmem191, Tmem198b, Tmsb15l, Tpd52l1, Trhde, Trim13, Trim17, Trim59, Tsc22d2, Tsen54, Tspan14, Ttr, Ube2o, Ubxn8, Unc5b, Uncx, Uxt, Vegfc, Vstm2l,
Vwa1, Wdr83os, Wipf3, Wnk1, Yipf4, Zc3h10, Zdhhc23, Zfp146, Zfp263, Zfp326, Zfp386, Zfp395, Zfp654, Zfp931, Zfta, Zfyve16, Zmym1, Zswim3, Zswim7, Zzz3
